Gene list: Perturb_808_KD_LAP2alpha_SRP224617
Species: Homo sapiens
Database: Harmonizome dataset PerturbAtlas Signatures of Differentially Expressed Genes for Gene Perturbations
Description: KD perturbation targeting LAP2alpha in adipose-derived stem cells cell (Study accession: SRP224617) (PerturbAtlas)
Set type: gene perturbation
Association: gene-gene perturbation associations by differential expression of gene A following perturbation of gene B
Measurement: gene expression by RNA-seq

Increased expression (100):
- STC1 (stanniocalcin 1)
- NEFM (neurofilament medium chain)
- E2F7 (E2F transcription factor 7)
- IL33 (interleukin 33)
- MMP1 (matrix metallopeptidase 1)
- COL4A6 (collagen type IV alpha 6 chain)
- NDRG4 (NDRG family member 4)
- OAS3 (2'-5'-oligoadenylate synthetase 3)
- PEG10 (paternally expressed 10)
- IFIT3 (interferon induced protein with tetratricopeptide repeats 3)
- PLAT (plasminogen activator, tissue type)
- NEFL (neurofilament light chain)
- NRG1 (neuregulin 1)
- HELZ2 (helicase with zinc finger 2)
- GNG11 (G protein subunit gamma 11)
- NT5E (5'-nucleotidase ecto)
- NPTX1 (neuronal pentraxin 1)
- CXCL1 (C-X-C motif chemokine ligand 1)
- NCEH1 (neutral cholesterol ester hydrolase 1)
- CXCL8 (C-X-C motif chemokine ligand 8)
- ANK3 (ankyrin 3)
- TFPI2 (tissue factor pathway inhibitor 2)
- IFI44L (interferon induced protein 44 like)
- SPRY4 (sprouty RTK signaling antagonist 4)
- TNFSF13B (TNF superfamily member 13b)
- IFI44 (interferon induced protein 44)
- AADAC (arylacetamide deacetylase)
- POU2F2 (POU class 2 homeobox 2)
- SLCO2B1 (solute carrier organic anion transporter family member 2B1)
- RGS4 (regulator of G protein signaling 4)
- ADGRL4 (adhesion G protein-coupled receptor L4)
- SERPINB2 (serpin family B member 2)
- LIF (LIF interleukin 6 family cytokine)
- CFH (complement factor H)
- SNCG (synuclein gamma)
- CSF3 (colony stimulating factor 3)
- FOSL1 (FOS like 1, AP-1 transcription factor subunit)
- F2RL2 (coagulation factor II thrombin receptor like 2)
- SEMA3A (semaphorin 3A)
- SPP1 (secreted phosphoprotein 1)
- IL1B (interleukin 1 beta)
- APLP1 (amyloid beta precursor like protein 1)
- IL7R (interleukin 7 receptor)
- ARHGAP22 (Rho GTPase activating protein 22)
- GALNT5 (polypeptide N-acetylgalactosaminyltransferase 5)
- SPRY2 (sprouty RTK signaling antagonist 2)
- SLC6A15 (solute carrier family 6 member 15)
- HERC6 (HECT and RLD domain containing E3 ubiquitin protein ligase family member 6)
- TNFRSF1B (TNF receptor superfamily member 1B)
- CXCL6 (C-X-C motif chemokine ligand 6)
- TRIL (TLR4 interactor with leucine rich repeats)
- DUSP6 (dual specificity phosphatase 6)
- TFPI (tissue factor pathway inhibitor)
- IFI27 (interferon alpha inducible protein 27)
- KIAA1217 (KIAA1217)
- COL4A5 (collagen type IV alpha 5 chain)
- HAND2 (heart and neural crest derivatives expressed 2)
- SYT11 (synaptotagmin 11)
- DUSP3 (dual specificity phosphatase 3)
- TNFAIP3 (TNF alpha induced protein 3)
- NPAS1 (neuronal PAS domain protein 1)
- AMPD3 (adenosine monophosphate deaminase 3)
- FAM43A (family with sequence similarity 43 member A)
- FGF5 (fibroblast growth factor 5)
- IL1A (interleukin 1 alpha)
- IGFBP5 (insulin like growth factor binding protein 5)
- CCND1 (cyclin D1)
- SGIP1 (SH3GL interacting endocytic adaptor 1)
- CLEC2B (C-type lectin domain family 2 member B)
- PIDD1 (p53-induced death domain protein 1)
- MAPK6 (mitogen-activated protein kinase 6)
- TMEFF2 (transmembrane protein with EGF like and two follistatin like domains 2)
- SAMD9L (sterile alpha motif domain containing 9 like)
- IRAK2 (interleukin 1 receptor associated kinase 2)
- EDNRB (endothelin receptor type B)
- CEND1 (cell cycle exit and neuronal differentiation 1)
- EMCN (endomucin)
- HAS2 (hyaluronan synthase 2)
- ETV1 (ETS variant transcription factor 1)
- PARM1 (prostate androgen-regulated mucin-like protein 1)
- RGS2 (regulator of G protein signaling 2)
- PLEKHB2 (pleckstrin homology domain containing B2)
- CHST2 (carbohydrate sulfotransferase 2)
- MAP2K3 (mitogen-activated protein kinase kinase 3)
- HMGA2 (high mobility group AT-hook 2)
- CITED2 (Cbp/p300 interacting transactivator with ED-rich tail 2)
- NAP1L5 (nucleosome assembly protein 1 like 5)
- RIGI (RNA sensor RIG-I)
- CAMK1G (calcium/calmodulin dependent protein kinase IG)
- TBX2 (T-box transcription factor 2)
- PLAU (plasminogen activator, urokinase)
- FAM167A (family with sequence similarity 167 member A)
- HSPB8 (heat shock protein family B (small) member 8)
- NR4A2 (nuclear receptor subfamily 4 group A member 2)
- CLDN12 (claudin 12)
- PRSS3 (serine protease 3)
- TAP1 (transporter 1, ATP binding cassette subfamily B member)
- SLC6A6 (solute carrier family 6 member 6)
- RANGAP1 (Ran GTPase activating protein 1)
- MYPN (myopalladin)

Decreased expression (100):
- CTDSP2 (CTD small phosphatase 2)
- TUFT1 (tuftelin 1)
- C1R (complement C1r)
- COL15A1 (collagen type XV alpha 1 chain)
- WASF2 (WASP family member 2)
- PAPPA2 (pappalysin 2)
- MFAP4 (microfibril associated protein 4)
- PGAM1 (phosphoglycerate mutase 1)
- MSC (musculin)
- EHHADH (enoyl-CoA hydratase and 3-hydroxyacyl CoA dehydrogenase)
- COLGALT1 (collagen beta(1-O)galactosyltransferase 1)
- CDK14 (cyclin dependent kinase 14)
- BMP6 (bone morphogenetic protein 6)
- DPYSL3 (dihydropyrimidinase like 3)
- TCF3 (transcription factor 3)
- PITX2 (paired like homeodomain 2)
- ADAMTS10 (ADAM metallopeptidase with thrombospondin type 1 motif 10)
- CEBPD (CCAAT enhancer binding protein delta)
- CYGB (cytoglobin)
- SNAI1 (snail family transcriptional repressor 1)
- VEGFA (vascular endothelial growth factor A)
- CYBRD1 (cytochrome b reductase 1)
- PODNL1 (podocan like 1)
- ASS1 (argininosuccinate synthase 1)
- NIBAN1 (niban apoptosis regulator 1)
- PNMA2 (PNMA family member 2)
- PRR15 (proline rich 15)
- DMKN (dermokine)
- C3 (complement C3)
- TMEM119 (transmembrane protein 119)
- PTK2B (protein tyrosine kinase 2 beta)
- DSTN (destrin, actin depolymerizing factor)
- RPL24 (ribosomal protein L24)
- KLHDC7B (kelch domain containing 7B)
- PIM1 (Pim-1 proto-oncogene, serine/threonine kinase)
- RCAN3 (regulator of calcineurin 3)
- RUNX1 (RUNX family transcription factor 1)
- HDGFL3 (HDGF like 3)
- GLS (glutaminase)
- PKP2 (plakophilin 2)
- TXNDC5 (thioredoxin domain containing 5)
- PI16 (peptidase inhibitor 16)
- SLC26A2 (solute carrier family 26 member 2)
- COLEC12 (collectin subfamily member 12)
- MEGF6 (multiple EGF like domains 6)
- INHBE (inhibin subunit beta E)
- ENPP2 (ectonucleotide pyrophosphatase/phosphodiesterase 2)
- MICAL2 (microtubule associated monooxygenase, calponin and LIM domain containing 2)
- PEX5 (peroxisomal biogenesis factor 5)
- STAT3 (signal transducer and activator of transcription 3)
- TAGLN (transgelin)
- AEBP1 (AE binding protein 1)
- FIBIN (fin bud initiation factor homolog)
- SH2D4A (SH2 domain containing 4A)
- FAM20A (FAM20A golgi associated secretory pathway pseudokinase)
- FAM20C (FAM20C golgi associated secretory pathway kinase)
- PHGDH (phosphoglycerate dehydrogenase)
- MXI1 (MAX interactor 1, dimerization protein)
- PAWR (pro-apoptotic WT1 regulator)
- S100A16 (S100 calcium binding protein A16)
- ADGRA2 (adhesion G protein-coupled receptor A2)
- SNED1 (sushi, nidogen and EGF like domains 1)
- CHI3L1 (chitinase 3 like 1)
- ITGA11 (integrin subunit alpha 11)
- ALPL (alkaline phosphatase, biomineralization associated)
- DDIT4 (DNA damage inducible transcript 4)
- PCSK9 (proprotein convertase subtilisin/kexin type 9)
- CCNA2 (cyclin A2)
- PPP1R13L (protein phosphatase 1 regulatory subunit 13 like)
- SLC35F6 (solute carrier family 35 member F6)
- GPC6 (glypican 6)
- SEL1L3 (SEL1L family member 3)
- RAN (RAN, member RAS oncogene family)
- ITGA10 (integrin subunit alpha 10)
- DKK3 (dickkopf Wnt signaling pathway inhibitor 3)
- AMIGO2 (adhesion molecule with Ig like domain 2)
- SLC7A5 (solute carrier family 7 member 5)
- GXYLT2 (glucoside xylosyltransferase 2)
- ATL3 (atlastin GTPase 3)
- ADM2 (adrenomedullin 2)
- GALNT12 (polypeptide N-acetylgalactosaminyltransferase 12)
- NNMT (nicotinamide N-methyltransferase)
- TGM2 (transglutaminase 2)
- MEST (mesoderm specific transcript)
- RARRES1 (retinoic acid receptor responder 1)
- EFEMP1 (EGF-like fibulin extracellular matrix protein 1)
- LIMS1 (LIM zinc finger domain containing 1)
- LIMS2 (LIM zinc finger domain containing 2)
- FZD7 (frizzled class receptor 7)
- FYCO1 (FYVE and coiled-coil domain autophagy adaptor 1)
- CLIC3 (CLIC family member 3)
- SULF1 (sulfatase 1)
- DACT1 (dishevelled binding antagonist of beta catenin 1)
- APOE (apolipoprotein E)
- IL13RA1 (interleukin 13 receptor subunit alpha 1)
- B4GALT1 (beta-1,4-galactosyltransferase 1)
- TAF6 (TATA-box binding protein associated factor 6)
- ACLY (ATP citrate lyase)
- ABHD2 (abhydrolase domain containing 2, acylglycerol lipase)
- LMCD1 (LIM and cysteine rich domains 1)
